# ethambutol-1981

Organism: Homo sapiens
Source: Harmonizome dataset CMAP Signatures of Differentially Expressed Genes for Small Molecules
Set type: small molecule perturbation
Association: gene-small molecule associations by differential expression of gene following small molecule perturbation
Measurement: gene expression by microarray

Increased expression (98):
ACVR1B, AKAP13, AP3D1, ARHGEF7, ATG13, ATP6V1A, BCL3, BICDL1, BPTF, CCNF, CDK10, CDK9, CEACAM5, CENPT, CFAP74, CHKA, CIRSR, COMMD4, CPT2, CTDP1, CTRC, CWF19L1, DDX31, DGCR8, DNAJC1,
DRD2, DUSP2, EEF2, ELMO2, ENOX2, FAM89B, FASTK, FBXL15, FBXO41, FEZ2, FJX1, GCHFR, GFUS, GRK3, GSDMD, GSTZ1, GTF3C1, HBB, HIGD2A, HLA-DMB, HPS4, HSF1, HTT, ING4, KPNA4,
LENEP, LMAN1, LRCH4, MAPRE2, MAZ, MDC1, MECP2, MED16, METTL13, MGRN1, MRPS12, MYL4, NCOA3, NCR2, NGLY1, NXPH3, OTULINL, PECAM1, POR, PPP1R12B, PRKAR1A, PRKD2, PRODH2, PUS7L, QTRT1,
RCOR3, SGSM3, SH2B1, SHARPIN, SLC11A2, SLC25A44, SLC38A12, SLC7A6, SLC8B1, SMARCA2, SMARCD1, SNX17, SRCAP, SUGP1, SUPT6H, TAP1, TNFRSF21, TRABD, TSC2, XYLT2, ZBTB48, ZCCHC24, ZSCAN5A

Decreased expression (98):
- ABCD3 (ATP binding cassette subfamily D member 3)
- ABHD3 (abhydrolase domain containing 3, phospholipase)
- ACTL6A (actin like 6A)
- ACYP1 (acylphosphatase 1)
- ANKRD11 (ankyrin repeat domain 11)
- ANXA2P2 (annexin A2 pseudogene 2)
- APPL1 (adaptor protein, phosphotyrosine interacting with PH domain and leucine zipper 1)
- ASB13 (ankyrin repeat and SOCS box containing 13)
- ATAD2B (ATPase family AAA domain containing 2B)
- ATF1 (activating transcription factor 1)
- BTK (Bruton tyrosine kinase)
- C6orf47 (chromosome 6 open reading frame 47)
- CCDC28A (coiled-coil domain containing 28A)
- CD151 (CD151 molecule (Raph blood group))
- CDC73 (cell division cycle 73)
- CENPQ (centromere protein Q)
- CHORDC1 (cysteine and histidine rich domain containing 1)
- CSGALNACT2 (chondroitin sulfate N-acetylgalactosaminyltransferase 2)
- DCK (deoxycytidine kinase)
- DNAJB14 (DnaJ heat shock protein family (Hsp40) member B14)
- DNAJC13 (DnaJ heat shock protein family (Hsp40) member C13)
- DNAJC24 (DnaJ heat shock protein family (Hsp40) member C24)
- DPYD (dihydropyrimidine dehydrogenase)
- FAM3C (FAM3 metabolism regulating signaling molecule C)
- FBXO46 (F-box protein 46)
- FBXW4 (F-box and WD repeat domain containing 4)
- FTH1P5 (ferritin heavy chain 1 pseudogene 5)
- FUBP3 (far upstream element binding protein 3)
- GBP2 (guanylate binding protein 2)
- GCLM (glutamate-cysteine ligase modifier subunit)
- HEATR3 (HEAT repeat containing 3)
- HIRA (histone cell cycle regulator)
- IFT46 (intraflagellar transport 46)
- IGBP1 (immunoglobulin binding protein 1)
- INO80D (INO80 complex subunit D)
- KCTD5 (potassium channel tetramerization domain containing 5)
- KIAA0753 (KIAA0753)
- KIAA0894
- KRI1 (KRI1 homolog)
- KTN1 (kinectin 1)
- LACTB2 (lactamase beta 2)
- LONRF3 (LON peptidase N-terminal domain and ring finger 3)
- LTBR (lymphotoxin beta receptor)
- LYRM2 (LYR motif containing 2)
- LYZ (lysozyme)
- MAD2L1 (mitotic arrest deficient 2 like 1)
- MAGOHB (mago homolog B, exon junction complex subunit)
- MCTP1 (multiple C2 and transmembrane domain containing 1)
- MEX3C (mex-3 RNA binding family member C)
- MTR (5-methyltetrahydrofolate-homocysteine methyltransferase)
- NAA50 (N-alpha-acetyltransferase 50, NatE catalytic subunit)
- NIP7 (nucleolar pre-rRNA processing protein NIP7)
- NUCB2 (nucleobindin 2)
- OAT (ornithine aminotransferase)
- OGFRL1 (opioid growth factor receptor like 1)
- OXR1 (oxidation resistance 1)
- PBX3 (PBX homeobox 3)
- PHACTR4 (phosphatase and actin regulator 4)
- PLA2G4A (phospholipase A2 group IVA)
- PNRC1 (proline rich nuclear receptor coactivator 1)
- PPP1R14D (protein phosphatase 1 regulatory inhibitor subunit 14D)
- PRELID3B (PRELI domain containing 3B)
- PTPN4 (protein tyrosine phosphatase non-receptor type 4)
- RABL6 (RAB, member RAS oncogene family like 6)
- RBL1 (RB transcriptional corepressor like 1)
- RCBTB2 (RCC1 and BTB domain containing protein 2)
- RPAP3 (RNA polymerase II associated protein 3)
- RPL23AP32 (ribosomal protein L23a pseudogene 32)
- RPS17P5 (ribosomal protein S17 pseudogene 5)
- RPS25 (ribosomal protein S25)
- RRN3 (RNA polymerase I transcription factor RRN3)
- SCML2 (Scm polycomb group protein like 2)
- SDHAF3 (succinate dehydrogenase complex assembly factor 3)
- SELP (selectin P)
- SH3YL1 (SH3 and SYLF domain containing 1)
- SIRT6 (sirtuin 6)
- SP3 (Sp3 transcription factor)
- SPC25 (SPC25 component of NDC80 kinetochore complex)
- STXBP3 (syntaxin binding protein 3)
- SUZ12P1 (SUZ12 pseudogene 1)
- TBCCD1 (TBCC domain containing 1)
- TMEM14A (transmembrane protein 14A)
- TMEM184B (transmembrane protein 184B)
- TMEM267 (transmembrane protein 267)
- TRMT2B (tRNA methyltransferase 2B)
- TSLIG2 (tRNA splicing ligase complex subunit 2)
- UBA2 (ubiquitin like modifier activating enzyme 2)
- UPF3B (UPF3B regulator of nonsense mediated mRNA decay)
- VASP (vasodilator stimulated phosphoprotein)
- VCPKMT (valosin containing protein lysine methyltransferase)
- WASHC5 (WASH complex subunit 5)
- WBP2 (WW domain binding protein 2)
- WDR82 (WD repeat domain 82)
- YARS2 (tyrosyl-tRNA synthetase 2)
- YTHDF3 (YTH N6-methyladenosine RNA binding protein F3)
- ZFP30 (ZFP30 zinc finger protein)
- ZNF443 (zinc finger protein 443)
- ZNF721 (zinc finger protein 721)
